BRD-K00615600_Unable to generate chemical name O-4537-1_A375_6.0_h_10.0_um
Homo sapiens, Harmonizome dataset LINCS L1000 CMAP Signatures of Differentially Expressed Genes for Small Molecules

Set type: small molecule perturbation
Association: gene-small molecule associations by differential expression of gene following small molecule perturbation
Measurement: gene expression by L1000 assay

Increased expression (31):
1060P11.3 AKAP8L ANKRD10 CDKN1A CFB CPB1 DDB2 FADS1 FAS GFOD1 IDH2 KIAA0753 LOC100505650 MAGEA3 NGRN OXCT1 PCDH17 PPIF PRKAR2B PRKCQ RAMP1 RBP1 SCGB2A1 SELENOP SFRP4
SLC38A1 SPON1 TMOD1 TNFRSF10B VCAM1 ZNF451

Decreased expression (52):
NCAPD2, UGDH, PLOD2, AOPEP, TOP2A, CAMK2N1, CEACAM6, MNDA, PCOLCE2, SLC2A3, PLS3, CCN2, CAV2, KLF4, PBX1, ITGA6, LGR4, WNK1, MYO6, ZIC1, ALDH1A1, GPI, PLPP3, GNAQ, TUBB6,
SELENBP1, BLNK, AK1, GALNT12, PSRC1, CYP1B1, SPTBN1, CENPE, EZR, TMEM123, SH3BP4, DCN, HPGD, CD55, CEMIP, ADM, GNAS, CYP4F3, TUBB4B, ATF5, RAB8A, EFEMP1, ETV1, F3, TMPRSS2,
S100P, MEGF9
